Experiment: MEF2D KD MOUSE GSE47150 CREEDSID GENE 956 DOWN
Species: Mus musculus (genes given as human orthologs)
Database: ChEA3 benchmark signatures
Content: genes that go down after a single transcription factor is knocked out, knocked down or overexpressed (GEO study)

Genes (340):
SV2B, NSF, PRKCB, PRNP, TPPP, GNAQ, HSP90AB1, SLC7A1, APRT, MORF4L2, PIGQ, NRSN1, EMD, SCG2, TUBA1A, GAPDH, ENO2, STMN4, LSM14B, NRN1, SPHKAP, RESP18, SCN3B, ADCY1, SNAP25,
IDI1, WDR7, FABP3, FBXW7, EIF3G, SRP19, PTP4A1, VGF, PGK1, RAMP3, GPRASP2, FSCN1, PFKM, CBLN1, SARAF, MAP1B, HIGD1A, MSMO1, ATP6V1C1, TIMM23, CHCHD10, VSNL1, TSC22D1, SYNJ1, GNA11,
SLC17A7, CALB1, VOPP1, RAB15, ZMAT3, LDHA, BLOC1S2, SPOCK2, ZCCHC12, MIF, ERO1A, FTH1, CHST1, NARS1, BSG, PPP2CA, SARS1, DHCR7, GABRB1, PPM1H, FLNB, ATF4, APP, GABARAPL1, TCEAL9,
CLU, SLCO1C1, GNAI2, ANP32A, BNIP3, LMO4, IGSF8, FXYD6, CAMK2N2, ACTR3B, SLC2A1, RGS17, ACTB, PSMB6, PGRMC1, RRP1, GPM6A, SLC7A3, SQSTM1, SEC23A, ASNS, FDPS, AGPAT4, MEF2C, PGM2L1,
RAB2A, SLC25A46, PGAM1, SLC2A3, TPPP3, TSEN34, MYL6, ARPP21, PLPPR4, TPI1, PTTG1, ATP1B2, TMCO1, STX1A, BSCL2, TNKS2, DSTN, TLE5, ATP6AP1, R3HDM1, CDC50A, ACOT7, B2M, ARHGDIA, GARS1,
STMN2, PLCXD2, ARRB1, H2AZ1, LCLAT1, IGFBP5, RGS2, UBE2V1, CTNND2, STARD4, GUCY1B1, GPX1, NELL2, DUSP26, SPTSSA, SPARCL1, CELF4, KLF7, SLITRK1, PPP2R1A, CDH13, KGD4, NR2F1, SLC6A7, CAMK2B,
RASGRF1, CD81, AKAP11, GNG3, SEC11A, CHAC1, PCBP1, DHCR24, SYN2, LAMTOR5, PKM, MRPL39, RHEB, RTN1, GABRA1, LRP11, BASP1, RPS17, L1CAM, GNB2, PNMA8B, NDRG1, GAP43, CHMP4B, REEP1,
RAB6A, HPRT1, SEC61A2, TMEM130, HK1, ACO2, CD200, PLXNC1, SLC22A17, CDC37, GRIA2, HYCC2, PCDHA2, FEM1B, HPCAL1, NRGN, PLPPR2, TENM1, NDN, INA, MAP2K1, EIF1B, ELOVL5, CYB5R4, CAMK2N1,
SERINC1, ESD, ATP6V0C, CHCHD4, YWHAB, ARMCX1, CRIP2, SLC4A10, SULT4A1, EI24, GOT1, GSTP1, DDN, ELP5, PPP1CA, ATP6V1A, RAB3B, HMGB3, BEX2, BNIP3L, ATP1B1, OSBPL2, TSPAN13, EGR1, DUSP1,
SST, HK2, DYNLT3, CS, RRAS2, ZC2HC1A, MAPK3, CCK, SLC38A1, GUCY1A1, INSIG1, FBXW11, RAB6B, ACKR1, CCNG1, SLC16A2, VDAC1, LRRC4C, FBXL16, ARPC5, ARHGAP44, CCND2, ERH, SYP, SLC7A5,
KIF5A, MTHFD2, CDKN1A, TAFA2, CDO1, ALDOA, SYT4, EFNB3, SLC3A2, RGS4, KLHL23, GDE1, SRP72, GDA, SMIM13, IRGQ, RNF208, SPTAN1, JPH4, RBFA, MYH10, GLRA2, USP22, SYT1, ILDR2,
LSAMP, DNAJC5, CNTD1, EIF3C, DPYSL2, MORN4, CRLF2, PTMA, SELENOM, CSRP2, ELAVL4, CDIPT, JUND, METTL9, RFK, PDXP, TMX2, HMGCS1, TAGLN3, FKBP1A, SELENOP, MAPK1, EIF1, THRSP, EMC10,
SQLE, SSRP1, GHITM, VSTM5, PMVK, RNF181, ZCCHC18, IER3, GRPEL1, CYB5R1, GNAI1, KIFAP3, SERTM1, TAB2, GPX4, KLF9, VAMP2, DCTN3, MPC1, MCF2L, ARMCX3, HTR2C, PAIP2, RAPGEF2, ATP6AP2,
ARF1, HPCAL4, AP2S1, NDUFA9, PRKAR1A, YWHAQ, NEGR1, TCEAL3, FOS, MYADM, FDFT1, SLC25A1, BEX1, AHCYL1, LINGO1
